Organism: Homo sapiens
Source: Enrichr library LINCS L1000 Chem Pert
Set type: genes differentially expressed after treatment with a drug or compound
Resource: https://clue.io/

Up-regulated or higher (154):
A2M, ABCG2, ALDH1A2, ALDH5A1, ALDOC, ALOX5, ANXA5, AOC1, AP3S1, APOBEC3G, AQP1, AQP9, ARL4C, BSG, BST2, C5AR1, CADM1, CCN1, CCN2, CD36, CD37, CD46, CDKN1A, CETN2, CGA,
CHI3L1, CHST1, COCH, COL18A1, COL1A1, COL1A2, COL3A1, COL5A1, COL5A2, COL6A1, COL6A2, COL6A3, COX17, COXFA4L2, CPB1, CREBL2, CTTN, CYBRD1, CYFIP2, DAB2, DAPK1, DNAJC6, DPYSL3, EIF1AY, ENO2,
EPAS1, EPCAM, EPHX1, EZR, FABP4, FABP5, FAM149A, FGFR3, FOLR1, FOSB, FZD6, G0S2, GABARAPL1, GFUS, GNAI1, GPM6A, GPNMB, GPX3, GSTP1, GUSBP3, H1-2, HBB, HLA-E, HLA-G, HMGN5,
HP, HTATIP2, IFI27, IFI30, IFIT1, IFITM1, IGFBP2, IGFBP7, IL13RA1, INPP5F, ISG15, JADE2, LGALS3, LGALS3BP, LOX, LYN, MAOA, MAP7, MCOLN1, MEIS2, METRN, MME, MMP1, MMP19, MMP9,
MPP1, MSN, MSRB1, MT1F, MT1M, NPIPB3, NPL, NQO2, NR2F1, NR4A2, NR4A3, NTS, NUCB1, OSBPL10, PAWR, PCK1, PDK4, PECR, PHLDA1, PLBD1, PLSCR4, PLTP, PRKAR2B, PRSS21, PTN,
QPCT, R3HDM4, RBP1, RGCC, RGL1, RGS5, RIDA, RNASE1, S100A10, SERPINE2, SERPINF1, SERPING1, SLC27A2, SLC6A8, SNX10, SPP1, TBC1D9B, TENT5A, TGFB1, TIMP3, TMBIM6, TPGS2, TPM4, TPP1, TRIB2,
TTC3, VSIG4, WFDC2, XPNPEP1

Down-regulated or lower (130):
ABCF3 ACTA1 AKAP1 AREL1 ARF6 ASS1 ATP1B1 ATP2A2 AURKA AUTS2 BAG3 BAG5 BUB1 CA12 CANT1 CCNA2 CCNB2 CD24 CDC123 CDC20 CDC25A CDC25B CDCA4 CEBPA CHORDC1
CKS2 CRNKL1 DAG1 DDIT4 DEPDC1 DKK1 DLGAP5 DNAJA1 DNAJB1 DPH2 DUSP7 ECT2 ERBB2 FOXO3 GEMIN4 GNL3 GPATCH8 GSPT2 GTPBP4 H2AX HSPA8 HSPH1 IDI1 IGL ILF3
IMP3 JCHAIN KEAP1 KRT15 KRT7 LIMCH1 MAK16 MAT2A MB MCM10 MED1 METTL3 MFAP4 MGAT2 MRPS12 MYBPC1 MYC NET1 NFIB NGDN NKX3-1 NOL11 NOP16 NOP56 NRIP1
NRN1 NUP62 NUP85 NXT1 PARP2 PCNA PIGC PIP PIP4K2B PLAC8 PLCB4 PLK1 PNP PRP4K PRPF4 PTK2 PTRH2 RAB14 RAE1 RNF139 RNMT RNPS1 RPL39L RRS1 S100A8
SLC38A2 SLC5A6 SLC7A1 SLN SMAD1 SNAP25 SNRPB SOX11 TBL1XR1 TFAM TFB2M TMEM97 TMX4 TNFRSF10B TOB1 TOMM70 TRIM16 TSPYL5 TXLNA TXNDC9 UBE2C UCK2 USP22 USP3 VGLL4
WDR3 WDR82 XBP1 ZFP36L2 ZNF146

Gene set: LJP006 LNCAP 24H-CGP-60474-0.12
